Organism: Homo sapiens
Source: Harmonizome dataset Tahoe Therapeutics Tahoe 100M Perturbation Atlas
Set type: drug perturbation
Association: gene-drug perturbation associations by differential expression of gene following drug perturbation
Measurement: gene expression by RNA-seq

Increased expression (100):
- LMO7 (LIM domain 7)
- SPTBN1 (spectrin beta, non-erythrocytic 1)
- LCN2 (lipocalin 2)
- SMAD3 (SMAD family member 3)
- AKAP13 (A-kinase anchoring protein 13)
- MYO1E (myosin IE)
- EXT1 (exostosin glycosyltransferase 1)
- ERN1 (endoplasmic reticulum to nucleus signaling 1)
- GAPDH (glyceraldehyde-3-phosphate dehydrogenase)
- B4GALT5 (beta-1,4-galactosyltransferase 5)
- TPT1 (tumor protein, translationally-controlled 1)
- PABPC1 (poly(A) binding protein cytoplasmic 1)
- GCLC (glutamate-cysteine ligase catalytic subunit)
- SIPA1L2 (signal induced proliferation associated 1 like 2)
- DNAJC3 (DnaJ heat shock protein family (Hsp40) member C3)
- TSC22D1 (TSC22 domain family member 1)
- B2M (beta-2-microglobulin)
- TJP1 (tight junction protein 1)
- TMC5 (transmembrane channel like 5)
- HLA-B (major histocompatibility complex, class I, B)
- FTH1 (ferritin heavy chain 1)
- PHF3 (PHD finger protein 3)
- EPS8 (EGFR pathway substrate 8, signaling adaptor)
- ANXA2 (annexin A2)
- MAP3K5 (mitogen-activated protein kinase kinase kinase 5)
- EFNB2 (ephrin B2)
- SIK3 (SIK family kinase 3)
- ZNF292 (zinc finger protein 292)
- LRCH1 (leucine rich repeats and calponin homology domain containing 1)
- MYO5B (myosin VB)
- SLC2A1 (solute carrier family 2 member 1)
- IGF2BP2 (insulin like growth factor 2 mRNA binding protein 2)
- DSCAM (DS cell adhesion molecule)
- P4HB (prolyl 4-hydroxylase subunit beta)
- HIVEP2 (HIVEP zinc finger 2)
- C6orf132 (chromosome 6 open reading frame 132)
- FZR1 (fizzy and cell division cycle 20 related 1)
- MGAT5 (alpha-1,6-mannosylglycoprotein 6-beta-N-acetylglucosaminyltransferase)
- ITGA2 (integrin subunit alpha 2)
- SEPTIN9 (septin 9)
- RPL23 (ribosomal protein L23)
- N4BP2L2 (NEDD4 binding protein 2 like 2)
- ADAR (adenosine deaminase RNA specific)
- BAIAP2L1 (BAR/IMD domain containing adaptor protein 2 like 1)
- MACC1 (MET transcriptional regulator MACC1)
- MBNL2 (muscleblind like splicing regulator 2)
- MCU (mitochondrial calcium uniporter)
- BCL2L1 (BCL2 like 1)
- ELOF1 (elongation factor 1)
- KYNU (kynureninase)
- MCL1 (MCL1 apoptosis regulator, BCL2 family member)
- YAP1 (Yes1 associated transcriptional regulator)
- ATF6 (activating transcription factor 6)
- RND3 (Rho family GTPase 3)
- DPP4 (dipeptidyl peptidase 4)
- FTL (ferritin light chain)
- FAT1 (FAT atypical cadherin 1)
- TNFRSF21 (TNF receptor superfamily member 21)
- MAP7 (microtubule associated protein 7)
- RFX2 (regulatory factor X2)
- ERO1A (endoplasmic reticulum oxidoreductase 1 alpha)
- UBC (ubiquitin C)
- FHL2 (four and a half LIM domains 2)
- TRIM2 (tripartite motif containing 2)
- PPP1R15A (protein phosphatase 1 regulatory subunit 15A)
- TMEM65 (transmembrane protein 65)
- PDZD8 (PDZ domain containing 8)
- STK24 (serine/threonine kinase 24)
- RPS8 (ribosomal protein S8)
- POU2F2 (POU class 2 homeobox 2)
- HKDC1 (hexokinase domain containing 1)
- RPL35A (ribosomal protein L35a)
- TM9SF2 (transmembrane 9 superfamily member 2)
- RPL26 (ribosomal protein L26)
- ARIH1 (ariadne RBR E3 ubiquitin protein ligase 1)
- RFX3 (regulatory factor X3)
- TACSTD2 (tumor associated calcium signal transducer 2)
- LPP (LIM domain containing preferred translocation partner in lipoma)
- ZHX2 (zinc fingers and homeoboxes 2)
- ETV6 (ETS variant transcription factor 6)
- EEF2 (eukaryotic translation elongation factor 2)
- HSPH1 (heat shock protein family H (Hsp110) member 1)
- ATXN1 (ataxin 1)
- IFNGR1 (interferon gamma receptor 1)
- MAN1A1 (mannosidase alpha class 1A member 1)
- RFFL (ring finger and FYVE like domain containing E3 ubiquitin protein ligase)
- CTNNB1 (catenin beta 1)
- CTSB (cathepsin B)
- DIP2B (DIP2 acetate--CoA ligase B (putative))
- EZR (ezrin)
- GULP1 (GULP PTB domain containing engulfment adaptor 1)
- EIF1 (eukaryotic translation initiation factor 1)
- LDHA (lactate dehydrogenase A)
- HSP90AB1 (heat shock protein 90 alpha family class B member 1)
- CDHR2 (cadherin related family member 2)
- DUSP10 (dual specificity phosphatase 10)
- SMURF1 (SMAD specific E3 ubiquitin protein ligase 1)
- POTEF (POTE ankyrin domain family member F)
- SHB (SH2 domain containing adaptor protein B)
- C3orf52 (chromosome 3 open reading frame 52)

Decreased expression (100):
NPSR1 STAT1 EPSTI1 GMDS RIGI ARHGAP26 PARP14 DNAJC15 ZMYND8 SP100 EGLN3 XAF1 DDX60 H1-0 PRKCA MX1 HCN1 NAALADL2 CSTPP1 PTMA ARHGEF38 SSH2 TSHZ2 RSAD2 NDRG1
DDX60L ITGA6 MAML2 LYZ DIAPH3 SYNE2 TXNIP CYP3A5 MECOM SORBS1 TRIO GRIN2B CCNL1 JUN ATP1B1 RABGAP1L ZKSCAN1 SCD PATJ PLSCR1 B3GALT5 PCK1 BTBD9 SLC44A1 IFIT3
ABCA1 DDX17 NCOA7 STS CHST11 GBE1 NT5C3A RAD51B STK39 PRELID2 PMP22 IFIH1 APOL1 RNF213 PARP9 AHNAK RBM39 POF1B PTGR1 DGKH SNTB1 SAMD9L WSB1 OASL ZBTB20
TOP2A DSCAML1 TNS4 PLIN2 PTEN LUC7L3 KIF16B EIF2AK2 SAMD9 NKD1 PLSCR2 ZBTB7C AP3B1 FOXP1 ABLIM1 CCDC146 OXSR1 CDC42BPA FARP1 SCAPER ITGA1 CD46 RFC3 STYXL2 MKI67

Set: Lapatinib ditosylate_COLO 205
Lapatinib ditosylate perturbation in COLO 205 cell line (Tahoe Therapeutics)
